Methyltransferase G9A Silencing Helper GSE101730 2
Mus musculus, Enrichr library RNAseq Automatic GEO Signatures Mouse

Study: GSE101730
Set type: genes differentially expressed between conditions of a GEO RNA-seq study

Up-regulated or higher (250):
1700012B07Rik, 1700048O20Rik, 4930486L24Rik, 4930544D05Rik, Abcb1a, Actg2, Adcy1, Aga, Aim2, Aip, Akr1c12, Akr1c13, Alkbh3, Ankrd54, Anxa1, Ap3m1-ps, Apol10b, As3mt, Atp1b1, Baz2b, BC049715, BC064078, Bckdha, Bmp7, Bmx,
Bscl2, Btnl2, Btnl7-ps, Cabcoco1, Cables1, Capn3, Capza1-ps1, Cass4, Ccdc148, Ccr1, Ccr6, Cd101, Cd160, Cd22, Cd40lg, Cd86, Cd96, Cerkl, Ces2c, Ces2d-ps, Chchd2, Chst15, Cirbp, Cldnd1, Cmpk2,
Ccr4, Cnrip1, Cpa2, Cphx1, Cpm, Cpne7, Csrp2, Csta2, Ctla2b, Cxcr5, Cyp2s1, Cyp4f16, Ddc, Dgat1, Dhcr24, Dkkl1, Dleu7, Dok2, Ect2l, Efcab6, Eid2, Ephx1, Erbb3, F8, Fam124b,
Fam32a, Fam3b, Fam78b, Fancl, Fcgr2b, G430095P16Rik, Gabrr2, Galnt9, Gata1, Gbp10, Gbp6, Gcm2, Gm10171, Gm10359, Gm11692, Gm12080, Gm12671, Gm13136, Gm13292, Gm14308, Gm20422, Gm2058, Gm21596, Gm5127, Gm6430,
Gm7935, Gm8203, Gpm6b, Gpnmb, Gpr15, Gpr55, Gps2, Grap, Gstm4, Gstt1, Gtsf1, H2-T22, H2-T23, Hgsnat, Hmgb3, Hmgn2-ps, Hmox2, Hrh4, Hsh2d, Ifi206, Ifi209, Ifi27, Ifit1bl1, Ifitm1, Ifitm2,
Ift27, Igf2bp2, Il17re, Il1r1, Il1rl2, Il23r, Iqcg, Irgm2, Izumo1r, Kcnc1, Kcnip3, Kcnj16, Kctd13, Klf11, Klhdc8b, Klrb1c, Klrb1f, Lancl3, Lcn4, Lhfpl1, Lipo3, Lrp11, Lrrc27, Ly6a2, Mcm3,
Mlkl, Mmp25, Mmp9, Morn4, Mpp7, Msl3l2, Msrb2, Myo6, Nlrp1a, Nlrp1b, Nod2, Noxred1, Npdc1, Nsdhl, Nxpe2, Ogdhl, Otulin, Parl, Pbdc1, Pbx4, Pex19, Phf11a, Phldb2, Plcb4, Pld4,
Polr2m, Ppp1r15a, Pramel12, Prdm5, Prg4, Prom2, Prps1, Psmb5, Psmb8, Ptprk, Rab3d, Rad18, Ramp1, Rcbtb2, Rftn2, Ric3, Rnf130, Rnf170-ps, Rorc, Rrad, Rtl6, Rundc3a, S1pr5, Sc5d, Scart1,
Scart2, Sec14l2, Serpina3f, Serpina3g, Shisa2, Slc14a1, Slc15a3, Slc25a39, Slc27a6, Slc39a4, Slc5a11, Slc6a13, Slfn4, Smim10l1, Smpdl3a, Spef2, Spink13, Stc2, Stmn2, Stoml1, Synj2, Taf1b, Tbc1d7, Tcf7l1, Thrb,
Tktl1, Tmem150b, Tmem151a, Tmem154, Tmem171, Tmem176a, Tmem176b, Tns2, Trat1, Trav3-3, Tspan9, Tuba8, Ubb, Unc5cl, Uqcrc1, Wnt10a, Xaf1, Ywhaq, Zfp1006, Zfp125, Zfp558, Zfp773, Zfp781b, Zfp951, Zwint

Down-regulated or lower (249):
2310022B05Rik 4921509O09Rik Abca2 Abca7 Acsf2 Actn1 Actr2 Adcy7 Afdn AI314180 Akap1 Ankfy1 Ankrd13c Anxa11 Arfgef2 Arhgef18 Arhgef2 Arid2 Ass1 Atg2a Atp10a Atp10d Atp8a1 Atp8b2 Atxn2l
Bag6 Bahd1 BC037034 Bltp2 Braf Capn15 Carmil2 Casc3 Ccdc9 Cd2ap Cdan1 Coro2a Csf2rb Ctdsp2 Ctnna1 Dcaf15 Dcaf6 Dcaf7 Ddhd1 Ddx3y Dennd1a Dennd3 Dgkd Dip2b Dop1a
Dpp8 Drosha Dync1i2 Dyrk1a Dyrk2 Eeig1 Eeig2 Eif2s3y Eif4g2 Elf4 Epg5 Eps15l1 Ercc2 Extl3 Fam117a Fam13b Fam193b Fam78a Fasn Fbrsl1 Fbxl14 Fcho2 Fnip1 Fosl2 Foxj2
Foxk2 Frs2 Fus Gabbr1 Gcn1 Gemin5 Git2 Gm12345 Gm20716 Gm21769 Gm2531 Gm28533 Gm29644 Gm33815 Gm614 Gmeb2 Gpbp1l1 Gstp-ps H4c17 Hdac7 Hipk1 Hipk2 Hipk3 Ice1 Isg20l2
Itpkb Jarid2 Kansl3 Kcnab2 Kdm2a Kdm5d Klhl20 Kpna4 Kpnb1 Lca5 Leng8 Lfng Lrig2 Man1a Man1b1 Man2a2 Map3k14 Map3k4 Map4k4 Map7d1 Mast3 Pcm1 Mbtd1 Mdc1 Med12
Mef2d Mfsd12 Mink1 Mknk2 Mllt1 Mta1 Myo9b Nek9 Neurl4 Nfatc2 Nfrkb Nlrc5 Nnt Noc3l Npc1 Nsd3 Nup153 Nup188 Nup210 Ogt Pabpc1 Pacs2 Patl1 Pcnx3 Pds5a
Pelp1 Per2 Pex26 Phf12 Pik3cb Pik3cd Pik3r5 Pikfyve Pip5k1c Plcb3 Plcg1 Plekhg2 Ppfia1 Ppm1h Ppp1r13b Ppp1r37 Prdm15 Prkca Prkd3 Pten Ptpn12 Pyroxd2 R3hdm1 Rab4a Rab5b
Ranbp10 Rassf2 Rassf3 Rbm38 Rfx1 Rgl2 Ripor1 Rnf111 Rnf44 Rpl13-ps6 Rubcn Sbf1 Scap Sdc3 Sec24a Sema4d Septin9 Sik2 Sipa1l1 Ski Slc2a4rg-ps Slc60a1 Slf2 Slx4 Sly
Smad7 Smg5 Smg6 Smurf2 Snx9 Sorl1 Stat2 Stim1 Stk10 Stk4 Tbc1d1 Tbc1d22b Tbcel Tent5a Tgfbrap1 Them6 Tmbim6 Tnks2 Tnpo2 Trappc10 Trappc8 Trav14d-3-dv8 Trim2 Trim28 Trim65
Trp53bp1 Trpm7 Ttll4 Tubgcp6 Ubald2 Ube2q1 Ubqln4 Ubr1 Uso1 Usp32 Uty Vasp Wdr90 Zc3h12a Zc3h3 Zcchc2 Zdhhc8 Zer1 Zfp276 Zfp335 Zfp36l2 Zfp592 Zfp646 Zfp687
